Organism: Homo sapiens
Source: Harmonizome dataset LINCS L1000 CMAP Chemical Perturbation Consensus Signatures
Set type: small molecule perturbation
Association: gene-small molecule associations by differential expression of gene following small molecule perturbation
Measurement: gene expression by L1000 assay

Decreased expression (1):
- GAPDH (glyceraldehyde-3-phosphate dehydrogenase)

Gene set: BRD-K37650321
